CRK
Homo sapiens, Harmonizome dataset CM4AI KOLF21J CRISPRi Gene Perturbation Atlas

v-crk avian sarcoma virus CT10 oncogene homolog. This gene encodes a member of an adapter protein family that binds to several tyrosine-phosphorylated proteins. The product of this gene has several SH2 and SH3 domains (src-homology domains) and is involved in several signaling pathways, recruiting cytoplasmic proteins in the vicinity of tyrosine kinase through SH2-phosphotyrosine interaction. The N-terminal SH2 domain of this protein functions as a positive regulator of transformation whereas the C-terminal SH3 domain functions as a negative regulator of transformation. Two alternative transcripts encoding different isoforms with distinct biological activity have been described. [provided by RefSeq, Jul 2008] (NCBI Entrez Gene Database, 1398)

Set type: gene perturbation
Association: gene-gene perturbation associations by differential expression of gene A following perturbation of gene B
Measurement: gene expression by RNA-seq

Increased expression (272):
FGF23, ZNF662, FOXA2, SLC35G6, PGBDF, UNC13C, PEAR1, GJB5, SULT1A4, CEP295NL, TLX3, MFAP5, UGT1A1, TSGA13, CD40LG, SLC6A2, UCN, CDH5, SCG2, GPR52, TRH, CTRC, ADGRE3, NPPC, CD14,
TNFRSF6B, GPR26, SLC23A3, CA6, SLC28A2, EHBP1L1, CD69, F2, SOWAHB, NUDT17, S100A5, NCCRP1, TMCO5A, ACOT12, CORO6, RGPD4, LCN12, TNS4, SP7, TRIM74, SLC39A5, UNC45B, RFPL2, AVPR2, TRPV3,
ABCG5, NOTUM, GNAT3, MS4A15, TRPC5OS, TNFRSF13B, FAM240A, TMPRSS3, IQCF2, ADRB1, ASB4, OR51M1, DLK1, ACE2, COX8C, TIMD4, C7, LRRC3C, C20orf202, MLN, VN1R1, ZNF606-AS1, REELD1, CIMAP1B, SMIM31,
TEX13D, CFAP299, UBE2L5, DUSP29, RTL9, H1-6, GIPC3, SBSN, NR0B1, CCR3, PTPRC, OAS3, RLBP1, FPR1, MEP1A, ZNF582, CFHR4, TPBGL, SLFN11, SELPLG, MYBPHL, CLDN9, PTGDR2, TRIM60, EXOC3L4,
LYLDT1, SH3TC1, MIP, NHLRC4, MEOX1, ANXA10, THPO, CLEC3A, TNFRSF19, EDAR, MYO7B, LST1, KCNK4, ZSCAN4, HUS1B, EFCAB9, CRYBB3, PTGIR, PRM1, GOLGA6D, TPSB2, AKNAD1, EBF3, PCDHGB1, AMER3,
AMER2, SLC7A4, CARD9, PRSS54, PDCD1, SMYD1, KRT17, TBPL2, CABP2, SLC6A13, ENTPD8, PCDHGA2, HAND2, PSG8, MOS, CLEC1A, C1orf105, LMAN1L, ESPNL, GAS2L2, OPALIN, TTC22, IBSP, NR5A1, RRH,
SEC14L3, TTC16, NTF4, PTPN22, OCM, TF, SCNN1B, DMRT1, SYNGR4, GOLGA8M, ADAP1, PNLDC1, IL33, MLC1, TGM5, LRRC74A, CLCA1, MGAM2, AQP1, LRRC38, SMCO3, AMIGO3, MYOZ2, CD8A, EVPL,
NMUR2, STOML3, KIF12, HMX3, MT1A, CRYAA, SPACA5, LOC105378220, OR2A7, NOXO1, ZNF182, CDYL, SYCP3, LAMP5, TNFRSF18, ANO3, FCGR2A, SHISA7, NT5C1B, PCDHGA11, TTLL13, RAMP3, XRCC6, WEE1, WDR19,
PCSK2, SPRYD4, TXNRD1, CERS6, RAP1GAP, BTD, CCDC117, PTPRZ1, STK24, H4C5, URI1, NFKBIA, ZNF287, PDE12, SYT12, WDR11, VAMP5, SFXN1, EVI2B, ZNF521, EML2, OTOP2, TSPEAR, STAT5A, TUBB8,
TLDC2, FAM163B, BCS1L, FNBP4, TIMP4, PHETA1, C1orf87, RB1CC1, INTU, ERICH2, NDNF, YIPF2, ANKRD28, SPR, ERI1, CDH6, COLEC12, PPARA, CD46, KIF1B, LYSMD4, PTCD3, HRK, ZNF707, SMG9,
TRMT112, AARSD1, TLN2, NFAT5, GNAQ, MLH1, UBXN2A, COL14A1, ZBTB49, NICN1, KCNIP2, G6PC3, CENPC, SCN5A, PROM2, PDZD2, REEP6, AIRIM, LMO4, LMTK2, RFX7, RUFY1

Decreased expression (114):
- IFT70A (intraflagellar transport 70A)
- ETNK1 (ethanolamine kinase 1)
- CD68 (CD68 molecule)
- PRSS36 (serine protease 36)
- PHYHIPL (phytanoyl-CoA 2-hydroxylase interacting protein like)
- YY2 (YY2 transcription factor)
- PASD1 (PAS domain containing repressor 1)
- CYP3A43 (cytochrome P450 family 3 subfamily A member 43)
- TMIGD2 (transmembrane and immunoglobulin domain containing 2)
- LRRC36 (leucine rich repeat containing 36)
- FNDC8 (fibronectin type III domain containing 8)
- CLIC2 (CLIC family member 2)
- FAM167A (family with sequence similarity 167 member A)
- CXCL1 (C-X-C motif chemokine ligand 1)
- MINDY4B (MINDY family member 4B)
- LY6L (lymphocyte antigen 6 family member L)
- CCDC196 (coiled-coil domain containing 196)
- MARCHF10 (membrane associated ring-CH-type finger 10)
- C9orf43 (chromosome 9 open reading frame 43)
- SLC2A5 (solute carrier family 2 member 5)
- MS4A13 (membrane spanning 4-domains A13)
- CPED1 (cadherin like and PC-esterase domain containing 1)
- OSGIN1 (oxidative stress induced growth inhibitor 1)
- GJB3 (gap junction protein beta 3)
- BMP8B (bone morphogenetic protein 8b)
- GRIN1 (glutamate ionotropic receptor NMDA type subunit 1)
- C20orf144 (chromosome 20 open reading frame 144)
- CALR3 (calreticulin 3)
- KCNN4 (potassium calcium-activated channel subfamily N member 4)
- KLK6 (kallikrein related peptidase 6)
- KLK7 (kallikrein related peptidase 7)
- SERPINB8 (serpin family B member 8)
- ZNF835 (zinc finger protein 835)
- DPRX (divergent-paired related homeobox)
- GJC2 (gap junction protein gamma 2)
- MEDAG (mesenteric estrogen dependent adipogenesis)
- PIGL (phosphatidylinositol glycan anchor biosynthesis class L)
- CRLF2 (cytokine receptor like factor 2)
- CYB5R2 (cytochrome b5 reductase 2)
- OCLN (occludin)
- LEKR1 (leucine, glutamate and lysine rich 1)
- DLG3 (discs large MAGUK scaffold protein 3)
- MSI1 (musashi RNA binding protein 1)
- ALG10 (ALG10 alpha-1,2-glucosyltransferase)
- ASS1 (argininosuccinate synthase 1)
- EFCAB11 (EF-hand calcium binding domain 11)
- C1orf53 (chromosome 1 open reading frame 53)
- TMEM233 (transmembrane protein 233)
- POLR2J2 (RNA polymerase II subunit J2)
- C4orf50 (chromosome 4 open reading frame 50)
- REP15 (RAB15 effector protein)
- AKR1D1 (aldo-keto reductase family 1 member D1)
- SFN (stratifin)
- ABCC10 (ATP binding cassette subfamily C member 10)
- KCNC4 (potassium voltage-gated channel subfamily C member 4)
- FANCM (FA complementation group M)
- RUNDC3B (RUN domain containing 3B)
- IKBKG (inhibitor of nuclear factor kappa B kinase regulatory subunit gamma)
- RNPEPL1 (arginyl aminopeptidase like 1)
- ITGB5 (integrin subunit beta 5)
- HAUS3 (HAUS augmin like complex subunit 3)
- TMEM278 (transmembrane protein 278)
- STAC3 (SH3 and cysteine rich domain 3)
- KIRREL3 (kirre like nephrin family adhesion molecule 3)
- BICDL2 (BICD family like cargo adaptor 2)
- SLC6A16 (solute carrier family 6 member 16)
- LAMP1 (lysosome associated membrane protein 1)
- RRM2B (ribonucleotide reductase regulatory TP53 inducible subunit M2B)
- MICOS13 (mitochondrial contact site and cristae organizing system subunit 13)
- PDGFB (platelet derived growth factor subunit B)
- ZNF431 (zinc finger protein 431)
- CCDC167 (coiled-coil domain containing 167)
- TULP4 (TUB like protein 4)
- RNF168 (ring finger protein 168)
- MYH2 (myosin heavy chain 2)
- IFI35 (interferon induced protein 35)
- ADPRHL1 (ADP-ribosylhydrolase like 1)
- SLC25A20 (solute carrier family 25 member 20)
- TJP1 (tight junction protein 1)
- LHX1 (LIM homeobox 1)
- PLK2 (polo like kinase 2)
- DUSP26 (dual specificity phosphatase 26)
- NOX3 (NADPH oxidase 3)
- CCDC92 (coiled-coil domain containing 92)
- WDR72 (WD repeat domain 72)
- NSF (N-ethylmaleimide sensitive factor, vesicle fusing ATPase)
- ATF1 (activating transcription factor 1)
- UBA52 (ubiquitin A-52 residue ribosomal protein fusion product 1)
- GRM2 (glutamate metabotropic receptor 2)
- CFAP73 (cilia and flagella associated protein 73)
- ASPG (asparaginase)
- ZNF668 (zinc finger protein 668)
- FBXW7 (F-box and WD repeat domain containing 7)
- TIMM10 (translocase of inner mitochondrial membrane 10)
- CDX4 (caudal type homeobox 4)
- PPP1R14B (protein phosphatase 1 regulatory inhibitor subunit 14B)
- PLPPR2 (phospholipid phosphatase related 2)
- LZIC (leucine zipper and CTNNBIP1 domain containing)
- KCTD17 (potassium channel tetramerization domain containing 17)
- LIN7A (lin-7 cell polarity scaffold A)
- SEC13 (SEC13 homolog, nuclear pore and COPII component)
- SUV39H1 (SUV39H1 histone lysine methyltransferase)
- BORCS7 (BLOC-1 related complex subunit 7)
- TROAP (trophinin associated protein)
- INO80 (INO80 complex ATPase subunit)
- ZFAND2B (zinc finger AN1-type containing 2B)
- ZNF528 (zinc finger protein 528)
- MTUS2 (microtubule associated scaffold protein 2)
- YPEL3 (yippee like 3)
- TSPAN12 (tetraspanin 12)
- RIMOC1 (RAB7A interacting MON1-CCZ1 complex subunit 1)
- ZNF490 (zinc finger protein 490)
- SLC17A7 (solute carrier family 17 member 7)
- PCDHA6 (protocadherin alpha 6)
